# LTN1

Organism: Homo sapiens
Source: Harmonizome dataset LINCS L1000 CMAP CRISPR Knockout Consensus Signatures
Set type: gene perturbation
Association: gene-gene associations by differential expression of gene A following perturbation of gene B
Measurement: gene expression by L1000 assay

listerin E3 ubiquitin protein ligase 1. Like most RING finger proteins, LTN1 functions as an E3 ubiquitin ligase (Chu et al., 2009 [PubMed 19196968]).[supplied by OMIM, Nov 2010] (NCBI Entrez Gene Database, 26046)

Increased expression (249):
MAP7, PERP, S100A8, KRT19, CXCL13, CSTA, CXCL9, SPRED2, SLC27A2, GNAI1, PIP, KRT14, DSP, STK26, CXCL10, PHACTR2, KRAS, KLF9, TSPAN13, CSRP3, PTER, POLR2D, CP, PTP4A1, AZGP1,
ANGPT1, CHIC2, RARRES1, CD14, S100A9, SLC5A6, SPTSSA, PTGER4, GLUL, TOX3, KRT17, CD59, PLK2, EHF, ODC1, HSD17B2, CD163, TIMP3, CYB5A, PER2, GCH1, ADH1B, TPD52L1, RNFT1, RGCC,
TENT5A, MIR22HG, MED21, SDC2, RDX, RAD23B, DUSP2, MS4A4A, KLF4, PDGFC, S100A7, HLA-DQA1, TMEM45A, CD36, CCL19, GEM, ENPP2, HIPK3, MMP9, SERPING1, KRT23, CD52, STAT3, DUSP1, VCAM1,
EPAS1, UGT2B28, SMPDL3A, LGALS2, RND3, CITED2, PON3, AKR1C2, TIPRL, DLG1, CCN3, PHLDA2, PROM1, SELENOP, TFAM, GCK, SIK1, CMAHP, HP, SGPP1, AHR, H1-2, WASL, SNAI2, NNMT,
GNA11, CEL, S100A14, ATF3, SLC38A1, EFHD1, DPY19L2P2, SCAMP1, PRKAR2B, KRT7, TMEM230, ARHGAP44, SLPI, CHI3L1, CALML5, RCAN2, CD1E, RHOB, F2RL1, MYL12B, MARCHF7, LRRC1, NMD3, ACTR2, TSC22D1,
KRT15, NCOA3, CREB1, KLF11, DYNLL1, FGL2, STAM, CXADR, EXOC5, ENSA, DPYSL2, PNO1, WEE1, SUMO3, YWHAH, SMAD5, IL18, TBC1D9, RAB1A, B3GNT2, GNA13, ARPC5, SNX10, TLK2, SLC2A3,
LTF, GUCY1A1, THBD, FABP4, CHEK2, SERPINF1, MREG, FOXC1, SERPINI1, GPX3, RCHY1, MPHOSPH6, RCAN1, STOM, PJA2, TACSTD2, C1QA, FKBP1B, CCL14, DUSP5, ESRP1, SLC39A14, MRPS30, PDZK1, NAMPT,
S100A2, ENPP1, KLF5, CLU, RPA3, MAGEA3, GPNMB, TEX30, NPR3, ELL2, TNFAIP3, NR4A2, RPRD1A, EML4, CFH, TAF9B, TMEM47, SERTAD2, CLGN, CPVL, CST6, FRS2, C1QB, SLC31A1, FGF13,
PMP22, YRDC, ALDH3A2, PRNP, KYNU, GTF2A2, TMEM70, IDI1, YME1L1, PCYOX1, TRMT11, PEX3, KRT5, SKAP2, OAT, DCN, H2AC8, RADX, SOCS6, H2BC12, LYRM2, RBM3, C1S, ACKR3, RAPGEF5,
OSBPL1A, ADAM28, ARL6IP5, SIKE1, DCTN6, CAPN7, TUBD1, IL1RN, MRPL3, DNAJC9, GLTP, PLPP3, SRSF10, CHI3L2, FABP7, RSRC1, SPINK2, CDS1, KRT16, RARRES2, VAMP8, FAM8A1, CCN5, UAP1

Decreased expression (249):
CD320, UCHL1, TIMM22, SRC, PUF60, LGALS3BP, GSTP1, PTCH1, CEACAM5, MT1H, OLFM4, CSGALNACT1, AMIGO2, LRP4, TFF3, MSX1, MT1F, COL5A2, ATP10B, MT1HL1, MGLL, NES, MT1G, GOLM1, DEFA5,
IFITM1, SIRT3, MT1E, SLC12A2, CPSF1, IFI44L, NSG1, TCN1, LGALS4, GALNT10, CDH2, MX1, DUOX2, RNASET2, DPYSL3, SORL1, WASHC4, PDZK1IP1, MT2A, TNIP1, MVP, CASP10, PMEPA1, IGFBP2, SPARC,
TFF1, FBP1, TSPAN8, SCNN1A, STXBP2, HERC5, PRKCA, FGFR1, LRRN3, CLIP2, LGALS1, SPOCK1, BANK1, IMPDH2, EPHB2, GALNT6, RPS4Y1, GREB1, SEMA5A, IFI6, CAPG, JPT2, IFI44, CREB3L1, CFI,
AHCY, SCRIB, COL5A1, OAS1, RPS6KA2, HIP1R, RCBTB2, JCHAIN, TCF7, CCNA1, MDFIC, MARCKSL1, OAS3, GRINA, DEFA6, REG3A, LSM5, S100A11, SLC2A4RG, LCN2, IGFBP5, RAB15, SYNE2, DPEP1, MX2,
ATP6V1D, ABCC1, SFTPA2, LPAR6, FHOD1, OXTR, GPX1, ALDH7A1, LEFTY1, PAN2, LOXL2, ACADVL, EEF1D, GMPR, BIN1, IRF7, SEZ6L2, SMAD3, CRYBG1, PLS3, WLS, TGFBI, RRBP1, TGFB1, SPON2,
AGRN, TBC1D9B, QPRT, WFS1, DCHS1, RHBDF1, ELF3, PF4, POU2AF1, COL6A1, PYGB, MAL, IRF9, PRKD1, HBB, ELAPOR1, KLK10, DDR2, PIK3IP1, PFKM, PIEZO1, GAPDH, ADAM19, TMEM255A, EEF1A2,
GPI, EFEMP2, OAS2, TRIM68, MRC2, MDK, RABEP2, MMP7, MTMR11, TPM2, MYBL1, FXYD5, L1TD1, ABHD4, BMP4, DIRAS3, SULT1C2, NME4, ISG15, BOP1, DKK3, CEACAM7, PLAAT3, FDXR, ZCCHC24,
MLEC, NBEAL2, ACP3, ABCC3, SORBS3, MLPH, ZDHHC7, SLC7A8, TRIM28, PKD1P1, IFIT3, VEGFB, SALL2, OASL, TSC2, GSDMD, ARG2, PPIB, ANK2, PGD, KCNJ15, PGGHG, ITM2C, LBH, LGALS3,
SLC52A2, ARNT2, ALOX15B, HYOU1, MPP1, CYFIP2, GIMAP4, SORD, MT1X, RGS3, S1PR1, REG1A, ZNF586, SLAMF1, BGN, CALR, KCNJ16, NEDD9, ACTMAP, TCIRG1, ARMCX2, SYNM, GPRC5B, PRAME, CA12,
SMAGP, GNAS, CFTR, ATP5PD, LGALS13, EPHB3, TUFM, SRPX, EPS8L1, CHST7, TBC1D4, ATP9A, ALDH4A1, PNMA8A, TRIP6, PGLS, CENPE, CNN2, GRAMD1C, MB, MYBL2, SRPX2, KLHL3, EIF3K

Link: https://ncbi.nlm.nih.gov/gene/26046
